# EGFR knockdown 96h HEPG2

Organism: Homo sapiens
Source: Enrichr library L1000 Kinase and GPCR Perturbations
Set type: genes differentially expressed after knockdown, knockout, mutation or overexpression of the named gene
Resource: https://clue.io/

Up-regulated or higher (300):
A4GNT, ABHD6, ACOT11, ACTL7A, ADAM18, ADAM22, ADARB2, ADCY2, AKT2, AOC2, APBA1, ARHGAP1, ARHGEF15, ASCL3, ASIC2, ATG13, ATXN8OS, AVPR1B, AVPR2, BBS9, BCL2, BICRA, BMP10, BMP8A, C1QL1,
C2orf68, C3orf36, CA7, CACNA1G, CASP10, CCKAR, CDH8, CEACAM4, CELA2B, CFAP46, CFAP74, CHRND, CLDN14, CNGB1, COL5A3, CROCC, CRYBG2, CSF2, CSF2RA, DAGLA, DDB1, DGCR2, DGKG, DGKQ, DLGAP1,
DLK2, DNAAF8, DNAH2, DOC2B, DOT1L, DRD2, DRP2, DTNB, ELL, ELOC, EML2, EML3, EPM2A, ESRRA, EYA3, FAM120C, FAM20B, FANCE, FASTKD4, FBXL18, FBXL6, FCAR, FFAR3, FGF6, FOXH1,
FOXP3, FZR1, GAP43, GBX1, GCK, GCNT4, GIPR, GJC2, GKN1, GLI2, GLP1R, GLP2R, GNG13, GPR137, GPR162, GPR27, GRIA4, GRM5, GSTCD, GSTM4, GTPBP1, H3-4, HAO1, HAUS7, HCG4B,
HCG9, HCN4, HECW1, HMGB3, HTR4, HTR5A, HUS1, ICOSLG, IDUA, IFNA1, IFNA17, IFNW1, IGSF9B, IL23A, IL25, IMPG1, INPP5B, IP6K1, ITPK1, IZUMO4, KATNIP, KCNA10, KCNE2, KIF26B, KIR2DL4,
KLHL35, KLK14, KMT2D, KNL1, KREMEN2, KRT12, KRT83, LAMP2, LETM1, LGALS13, LIMK2, LINC02249, LIPE, LOC100130331, LOC100130741, LOC100131510, LOC100134713, LOC100287483, LOC441204, LOC730227, LOC92249, LPAR4, LPCAT3, LRCH1, LRRN2,
MAGEC3, MAML3, MAP2K4, MAPK4, MARK2, MAU2, MECR, MED9, MGAT3, MGC4859, MPIG6B, MPP2, MRM1, MRPL13, MTNR1A, MUC6, MYH14, MYO1F, MYO9B, NCKIPSD, NCR2, NEU3, NFKB2, NHERF4, NPHP4,
NPPA, NPY4R, NR6A1, OBSCN, ODAD2, OR11A1, OR1E1, OR2F2, OR2H1, OR7A10, OR7A17, OSGIN2, PAPPA2, PAX1, PAX7, PCDHA2, PCSK6, PCYT1B, PDGFB, PFKL, PHLDB1, PID1, PKNOX2, PNLIPRP1, PNLIPRP2,
POFUT2, PPARD, PPFIA3, PRDM12, PRDM14, PRICKLE3, PRKAR1B, PRKG2, PRPF31, PRR14L, PRRG2, PSKH1, PTGS2, PTPRJ, PYCR3, RAB40C, RAD52, RARS2, RBPJL, REEP2, RFX1, RFX3, RNASEL, RPL7A, RPL9,
RPS18, RPS20, RPS28, RPS6, RPS6KA6, SCAND2P, SCLY, SH2B2, SIGLEC8, SIK2, SLC12A4, SLC12A9, SLC22A13, SLC22A14, SLC22A17, SLC34A1, SLC6A5, SLC7A4, SMG6, SOX15, SPIDR, SREK1, SRGAP3, SSH3, SSTR4,
ST7, STRN, STX6, SUPT7L, TAF1, TAF4B, TAPT1, TECPR2, THAP3, TIMM17B, TLL2, TLN2, TMEM8B, TMEM94, TNIP2, TNPO2, TNR, TOB2, TPSD1, TRGV5, TRIM66, TRIP11, TRMU, TRPC2, TTC21B,
TUBA4B, TXLNG, UPF1, URB1, USP27X, VILL, WDHD1, YWHAH-AS1, ZER1, ZIC4, ZNF154, ZNF157, ZNF205-AS1, ZNF280B, ZNF322P1, ZNF343, ZNF355P, ZNF446, ZNF550, ZNF576, ZNF695, ZNF7, ZNF771, ZNF79, ZNRF4

Down-regulated or lower (300):
CPLX2 TRBV10-2 ZBP1 APEX1 ABCD4 CCDC134 SOX14 TBC1D29P MET MRPL19 AGRP ZDHHC18 OR2H2 LRP5L BAZ1B CYP3A43 PSMB5 MYH7B PRDM9 AMELX CDC123 PSMC3IP BTC SC5D CD5L
SGCA ENG ZNF335 AVP SLC25A30 ATP6V0A2 FILIP1L CBX8 RBBP9 ZNF783 GOLGA3 MSI1 N4BP2L2 SDC1 ZNF384 RNF111 ARL1 FN1 RPAIN ZAP70 PCGF1 ACADVL FAT1 RPL23AP53 CFAP70
LPAL2 PPP2R3C NOL8 HSPA8 TMEM212 NAGLU HOXD12 DCAKD MON2 SUPT20H RARB CYTH1 HUNK KRT35 TDRD1 ADAMTSL2 CEMP1 RAP2B ANGPT4 ABCC9 MYEF2 CREBZF SCIN MLEC LUC7L2
LHX1 TCOF1 TCHH TAS2R16 PCNA SURF1 PRKCA OCLM VSX1 ARHGAP12 CEP131 H4C13 FHL5 KIF20B GIT2 LARGE1 HOXD9 CRYGC SMIM14 ZNF280A AKIRIN2-AS1 TRIM14 MAP2K5 NOS3 SPRYD7
PRPF4 YTHDC1 GALK2 TUBA1A ADSL HNRNPDL SP3 TIMP1 HSD17B11 EP400 F2RL3 TACSTD2 SCN11A RGS14 SMIM2 BLVRA LIMD1 POU6F1 ANK1 TINF2 BTBD7 SERBP1 CUL2 KRT33A ARF6
RNF6 RPL22 PRKACG CDK13 POU4F3 TIAL1 DYRK1B LINC00474 FAM66D TAS2R9 CDKL2 CREBBP SPACA1 DDX39A RGSL1 PHF3 ATG3 KIRREL1 ACTG1 ATF7 RPP30 ARHGEF10L AGGF1 HNRNPA3 TUFM
GDF15 LOC100294145 PHC3 SPON2 BTN1A1 NPY5R UAP1 KSR1 BUB3 DDX4 FLJ21369 C13ORF41 CTCF CABP2 SLC22A3 CRACDL MTMR8 COPE MAP1B NKX6-1 GZMH TBL1Y LBX1 RGS9 AARS1
ADRA1A SGF29 PIWIL1 PSME1 MINAR1 SNTB1 HERC3 PPP1R2C PSMD1 CT62 GP5 DPH5 GNAT1 SYT5 TRAP1 WNT16 TIMELESS CNGB3 SIKE1 RFXAP NPHS1 LOC400084 OGDHL RPL23AP32 BRPF1
FGF17 KLF12 ZNF32 UCP3 ACOXL SH3BGRL3 SRSF3 SLC24A1 MRPS18A HNRNPU RBMX CD28 ATP1B4 PURG RANBP1 COPS7B TUB TRIB1 NOL9 CENPO GDNF ADAM19 LRP1 KCNA3 HNRNPH1
LOC100507424 CRX SEC14L4 RHEB NIN COA1 RRP1B HNRNPA3P1 KCNA2 CXCR3 OGG1 USP49 SARDH TMEM248 METTL13 PPP1R12A CASC3 AMOT SSTR5 TEDAR ANKMY1 GNAI3 TTLL5 BCKDHB HTR6
ETV3 CNOT8 PROS1 KIAA0586 KIF1C EXOSC9 RPS15A GVINP1 ENTPD2 ADAMTS13 ASIC3 USP29 TCP10L3 GLRA1 BOK XYLB GPR25 IRF4 LLPH OR10C1 MROH9 CIZ1 EIF5A2 FUT5 FCN2
LY6G6E EGFR AKAP6 UBXN1 TRPC3 LILRB5 FRAS1 STK4 PKD2L2 GNA11 LOC100507164 SRSF7 PPP2R5D PRKN SMAGP JMJD6 PSME2 PLIN2 AMELY SMAD6 SNAPC5 RAD51 LAMB4 TRPC5 TNNI3K
